Rift Valley fever virus_mouse_fibroblasts_GDS4216_microbe:169
Mus musculus, Enrichr library Microbe Perturbations from GEO

Study: GDS4216
Set type: genes differentially expressed after infection
Resource: http://www.ncbi.nlm.nih.gov/geo/

Up-regulated or higher (240):
2310022B05Rik Acta2 Actg1 Actg2 Adam9 Anapc5 Antxr1 App Arl5a Arxes2 Atp5mk B2m Basp1 BC094435 Bgn Bicc1 Bst2 Calu Canx Cav1 Ccdc80 Ccn3 Ccn5 Ccnb2 Cd109
Cd81 Cemip Ckap4 Clic4 Cnn1 Col11a1 Col12a1 Col1a1 Col1a2 Col3a1 Col4a1 Col4a2 Col5a1 Col5a2 Col6a1 Col6a2 Col6a3 Col8a1 Crip1 Cst3 Dbi Dcn Dstn Ecm1 Egfl6
Eif2ak2 Eln Esyt2 Fabp5 Fat1 Fbn2 Fhl1 Fkbp9 Fos Fstl1 Gas6 Gbp2 Gbp2b Gbp3 Gbp7 Gm10335 Gm12191 Gm12481 H3f5 Gm13430 Rpl37rt GM19420 Gm2710 GM3601 Gng12
Gvin1 H19 H2-K1 Hacd1 Helz2 Hmgb1 Hmgn2-ps1 Hsp90b1 Htra1 Icam1 Ifi202b Ifi27l2a Ifi35 Ifi44 Ifih1 Ifit1 Ifit3 Ifitm2 Ifitm3 Igf2 Igfbp2 Igfbp3 Igfbp4 Igtp Iigp1
Il6st Irf7 Irf9 Irgm1 Isg15 Itga8 Itm2a Itm2b Kdelr2 Lamp2 Laptm4a Lgals3bp Lgals9 Lgalsl LHFP LOC100044627 LOC100503055 Loxl2 Lsm5 Lum Lxn Ly6e Ly6a Man2a1 Map1lc3a
Mki67 Ifi211 Mt2 Mtpn Myh10 Myh9 Myl12a Myl6 Myl9 Mylk Ndufa13 Ndufb6 Nid2 Nptn Oas1a Oasl2 Oat Olfml2b Parp12 Parp9 Pbk Pcolce Pdia3 Pdia5 Pdpn
Penk Pfn1 Pgrmc1 Plpp1 Pmp22 Pnp Postn Ppib Ppic Prelp Prkar2b Prss23 Psme1 Psme2 Ptma Ptn Pttg1 Ptx3 Rbbp7 Rcn2 Rhoj Rnf213 Rpl11 Rpl13 Rpl23a
Rpl27a Rpl31-ps17 Rpl32 Rpl38 Rpl39-ps1 Rpl7 Rpn2 Rps12 Rps15 Rps15a Rps17 Rps19 Rps20 Rps24 Rps27rt Rps28 Rps29 Rtp4 S100a11 S100a6 Saa3 Samd9l Scara3 Selenow Septin7
Serpina3g Serpine2 Serpinf1 Serping1 Serpinh1 Sfrp1 Sfrp2 Sh3bgrl Shcbp1 Shisa5 Smc4 Snrpe Stat1 Stmn1 Svep1 Tagln Tapbp Tceal9 Tgfb3 Tgfbi Thy1 Timp3 Tma7 Tmed9 Tmem123
Tmsb4x Tnmd Tnn Tpm1 Tpm4 Tpt1 Trim25 Tslp Tuba1a Tuba1b Usp18 Vcl Xaf1 Ybx1 Ybx3

Down-regulated or lower (360):
Wdr43, Snhg8, Ahnak, Mybbp1a, Cdh11, Skil, Snx5, Lrrc59, Luc7l3, C78339, F2r, Mlf2, Id2, Errfi1, Rpl6, Phgdh, Wdr77, Snai2, Kctd10, Ereg, GM19558, Dynll1, Atf5, Cstb, Klhl9,
Ppp4r2, Flrt2, Rnf4, Btg1, Prkg2, Zfas1, Casp8ap2, Il11, Cnbp, Tmem126a, Polr1d, Bccip, Atf4, Tceal8, Oser1, Cyb5r1, Kpna2, Npm1, Fosl1, Ptgs1, Niban2, Rars1, H3f3b, Pdap1, Cldn12,
Eif1a, 1700123O20Rik, Ythdf1, Larp1, Rsrp1, Ghitm, Rasa1, Cct6a, Cstf2t, Zfp955a, Klf4, Sh3bgrl3, Ddx5, Serpinb6a, Srsf1, Cdk8, Ier3, Tsc22d1, BC031181, Srsf2, Trim28, Has2, Cdkn2b, Clic1, Spp1,
Gsta4, Snhg3, Ddx17, Anp32b, Ptgs2, Aimp2, Psmc2, Sertad2, Hnrnph1, Snhg1, Ajuba, Psmb7, Oaf, Psmb5, Hsph1, Tgif1, Hmox1, Pak1ip1, Manf, Gnl3, Sars1, Fam98a, Otud4, Ccng1, Eif5,
ADSS, Myc, Pprc1, Tomm5, Rbms1, Eif3j1, Neat1, Zyx, Mat2a, Nop56, Mapk1ip1l, Tns3, Hspa5, Phf23, Tars1, Pkm, Csf1, Psat1, Gm7334, Hspe1, Zranb2, Ythdf2, Zfp469, Cap1, Nudt4,
Rrs1, U2af1, Vmp1, Zfp503, C1qbp, Snhg4, Lgals3, Hsp90ab1, Itpripl2, Fhl2, Pnrc2, Jun, Wtap, Tex10, Arf6, Ankrd50, Pfdn6, Eid2, Ddx3x, Pacsin2, Hnrnpa3, Rnf149, Hmga2, Asns, Id1,
Dnm3os, Irs1, Twist2, Grem2, Mir22hg, Trim35, Dnaja1, 1110038B12Rik, Klhl26, Utp4, Hsp90aa1, Slc2a1, Serpinb6e, Anxa8, Mrpl32, Myadm, Nab2, Ube2d3, Apex1, Atp6v0c, Atp6v1f, Snu13, Rbm7, Hnrnpa2b1, Cited2,
Rpl7a, Dok1, BC023969, Pcdh19, Slc38a2, Srsf5, Nars1, Il1rl1, Klf6, Abracl, Slc3a2, Eif2s3x, Lars1, Capn2, Ank, Bag3, Txnrd1, Srsf6, Cnih1, Pip4p2, Ier5, Timm8a1, Mthfd1l, Lonp1, Ivns1abp,
Gapdh, Eif4a1, Grem1, Gsto1, Rab5a, Timm23, Crlf1, Amd1, Hnrnpf, Copa, Anxa1, Plec, Fth1, F3, Akap12, Kti12, Gjb2, Mrps6, Phlda3, Ccn4, Serp1, Rps27l, Akirin2, Nhp2, Hspd1,
Imp3, Ppid, Hmgcs1, Parl, LOC100505088, Hmga1b, Ckb, Rhob, Chchd2, Fxyd5, Blcap, Vasn, Egr2, Id3, Eif5a, Hspa1b, Sqstm1, Cbfb, LOC100503721, Gm19579, Ftl1, Gm10269, Gm11847, Pnn, Xbp1,
S100a4, Nap1l1, Erh, Smim15, Emp3, Akirin1, Rpl36al, Mmp3, Psma2, Phc2, Mcl1, GM20253, Ampd2, Atp5mc3, Psmd5, Actr3, Amotl2, Egr1, Inhba, Tgfb1i1, Bud31, Mrps17, Plin2, Snord47, Ctsd,
2310076G05Rik, Ccn1, Mak16, Wnk1, Slc38a1, Pgd, Gpx8, Trim27, Anxa5, Vdac2, Cct3, Sgk1, Tax1bp3, Nup62, Zfp36l2, Ruvbl2, Dusp1, Slc20a1, Cdca4, Magoh, Tsr1, Phlda1, Kbtbd2, Nupr1, Gas5,
Herpud1, Thumpd1, Srsf3, Dnajb9, Tubb5, Plaur, Irx3, Ddx21, Pgam1, Pabpn1, Pdcd6, Msn, Sox4, Map7d1, Sfr1, Fam13b, 4921524J17Rik, Mir100hg, Hcfc1r1, Eif4a2, Hint1, Denr, Mcfd2, Cdkn1a, Uqcrc1,
Tnfrsf12a, Socs5, Mtap, AI506816, Cebpb, Rab35, Srm, Hbegf, Hspa8, Rbmxl1, Pebp1, Ppp1cc, Rsl1d1, Serpine1, Ccn2, Ints5, Ube2d2a, Eif1, Pmepa1, Iars1, Eef1e1, Ier2, Eif3a, Pdgfc, Pcbp1,
Ifrd1, Trappc2b, Ubc, Eif3g, Gar1, Llph, Ywhag, Pcna, Chordc1, Sertad4
